Gene set: LDLR
Organism: Homo sapiens
Source: Harmonizome dataset CM4AI KOLF21J CRISPRi Gene Perturbation Atlas
Set type: gene perturbation
Association: gene-gene perturbation associations by differential expression of gene A following perturbation of gene B
Measurement: gene expression by RNA-seq
low density lipoprotein receptor. The low density lipoprotein receptor (LDLR) gene family consists of cell surface proteins involved in receptor-mediated endocytosis of specific ligands. Low density lipoprotein (LDL) is normally bound at the cell membrane and taken into the cell ending up in lysosomes where the protein is degraded and the cholesterol is made available for repression of microsomal enzyme 3-hydroxy-3-methylglutaryl coenzyme A (HMG CoA) reductase, the rate-limiting step in cholesterol synthesis. At the same time, a reciprocal stimulation of cholesterol ester synthesis takes place. Mutations in this gene cause the autosomal dominant disorder, familial hypercholesterolemia. Alternate splicing results in multiple transcript variants.[provided by RefSeq, Sep 2010] (NCBI Entrez Gene Database, 3949)

Increased expression (212):
LIPK, FOXA2, HORMAD1, TOMM20L, CASP4, TM4SF20, AFM, OR10A4, OSR2, PDYN, ANKRD22, SLC6A4, OR2A1, RAET1G, NTRK2, HLX, SLC6A19, CFAP74, MYBPHL, LRRD1, SKOR1, TBR1, RSPO1, SPDYE11, GNG13,
NPIPA8, LBX2, CORO6, LGALS2, CPLX3, CHRNB2, TTLL8, CRX, C9orf152, GYPB, KCNMB1, REN, ANKRD34A, FAM221B, POSTN, TRPV6, IQCF1, SPACA3, RAB41, LRTM3, DNAI7, TMEM275, EIF2S3B, SELP, SELE,
MCHR2, ROPN1L, MYH6, SPATA46, VXN, GARIN5B, TEKTL1, PNMA6F, FAM246C, CD8B2, SPAAR, AKAIN1, MYMK, LHFPL7, TRPC7, OR9G1, SMPX, OR2L2, TBX3, APOBEC4, SH3TC2, AWAT1, CYP3A4, LDHAL6B, AXDND1,
MS4A13, SBSN, FGFBP2, PROZ, FOXC1, SPATA22, HTR3C, LTA, DLK2, NPIPB8, FRK, TRIM61, SPACA7, LY6G6C, THTPA, BTNL2, DPRX, CTAGE9, FAM163A, MAP3K19, KLF1, KLF2, KLHL1, EFCAB3, TSPAN32,
LCN2, PLA2G4D, ERMN, IL17REL, GNA15, IL9R, CEBPE, MKRN3, TPSB2, SLC4A1, PRSS38, AKR7A3, GPR142, CASQ1, FBXO15, GOLGA8M, GALNTL5, SAMD5, MRPL17, KCNF1, CD5L, SLC6A13, APOC4, TLR10, ODF4,
MS4A1, CYP26B1, DMBT1, ECM1, DHRS9, TRPM1, BOLA2, FGF7, GRAPL, SLCO1C1, ANGPTL3, ADRA1B, ANXA8, MST1R, MMP10, CCDC89, OR51I2, CEACAM20, NLRP6, IL23R, PRG2, TSSK1B, STAP1, SPAG8, EPO,
SLC22A7, RNF39, CMPK2, VTCN1, POU3F2, RERGL, MC5R, C1QTNF2, MAGIX, CMKLR2, IGFBP3, CMAS, COX14, CLK1, HOOK1, GLI2, STX4, SRSF2, SDHAF1, DYNC1H1, SLFNL1, SLC26A2, MYL6B, CALCOCO1, CCDC30,
TRIM38, IRS4, ANKS4B, WDR87, BTC, OR2A42, DNAJC13, NCKIPSD, C1orf87, CALCA, GBX2, NOL4L, MKNK2, PIGN, SPRYD4, MUC20, AKAP9, PGAM1, HVCN1, ETV2, SLC7A14, OTUB1, MSI2, TMEM260, KNTC1,
PRRG2, VAMP5, NSUN3, PAXIP1, DEPDC1B, BTBD2, TTC21A, HCN2, COL16A1, KRT19, CCDC141, TIPARP

Decreased expression (83):
TNMD, SPMAP2L, CHRND, CXCR2, OR56A3, APLNR, LIPH, GLUD2, ADTRP, NPRL3, TSHR, RFPL3, LCN10, TPPP, NR4A3, FGF18, CLCF1, CALHM2, SULT2A1, TRADD, GSDMA, EVI2A, OR56B2, LTF, PLCD4,
DUSP9, ABCC11, HNF4A, WDR93, KRTAP5-11, SPEF2, MUC19, NONO, CHCT1, SPIN2A, COG2, ATPSCKMT, NR1H2, STXBP4, C19orf12, LIG4, CYP3A5, MPHOSPH6, MOB1B, LAPTM4A, MGAT3, LDLR, STARD5, GRIN3B, ZFYVE21,
ALAD, TIGD3, PLSCR3, ELF3, ZSCAN16, GABRG1, CHADL, SFPQ, ALDOA, WDR45B, SLC22A15, GALM, TIPE1, COTL1, MYSM1, HDDC3, SLC16A12, LRRC49, BABAM2, MNT, LRRC4C, SIX5, ZNF322, TRAM2, MRPS9,
SDC4, GPN1, TXN2, ANXA11, APOBEC3C, SDC2, SYNGAP1, ZNF746
